Organism: Homo sapiens
Source: Harmonizome dataset GEO Signatures of Differentially Expressed Genes for Viral Infections
Set type: virus perturbation
Association: gene-virus associations by differential expression of gene following viral infection
Measurement: gene expression by microarray

Increased expression (300):
AGAP3, AP1G1, CCT6A2P, UBE2G2, NUB1, ZNF600, MAP3K5, TATDN2, SLPI, MKNK2, ZNF333, PGP, SP140, TTC38, PARP10, PSME1, NAPSB, JMJD6, ARIH2, SP100, IREB2, HCN2, ZNF862, MYCNOS, FADS2,
ZNF761, ZNF274, CSRNP1, GOLGA6A, LDLR, BTN3A2, REL, PIP5K1A, TTC17, ZNF137P, CCDC93, SRSF5, ZNF207, FUOM, NMT1, GLYCTK, ZRSR2, VDAC2, HMGN4, FUBP3, CDYL, NBPF3, LARS2, POGK, CDC42EP2,
DESI1, PLA2G4F, MICA, MTMR8, CCDC149, ZNF250, E2F4, KCNK15, DHCR7, COG3, GPBP1L1, BCS1L, JMY, B4GALT5, LENG8, ZFP41, SPANXA2-OT1, CTTN, CLASRP, SLC25A25, ZFP91, ATXN7L3, HES1, NFKBIE, RETREG3,
NFKBID, STAG3L2, GDI2, DUSP12, PRKRIP1, DMTF1, SHISA5, CREB3L4, NOPCHAP1, SLC11A2, ZBTB47, DAZAP1, AKR1C1, CD55, R3HDM2, FAN1, TOLLIP, SCARB1, PCGF2, CCDC71, CRTC2, PIM3, PROSER1, GGA3, RABEP1,
MAU2, ZFP36, AVL9, MUTYH, ZNF320, SMS, XPNPEP1, NUP85, N4BP2L1, LGALS3BP, MINDY1, RNF31, FUT6, RPAP2, HDHD5, SFSWAP, IL36R, RGR, ZNF410, CLK3, ORC6, UCP3, ALPK1, LORICRIN, CBX4,
SRXN1, FOS, RASA2, MSL1, SAP130, FMR1, PRELID2, SNRPA, TUBA8, SAMD10, MEF2D, TCF7L2, RNF114, HPS1, HLA-L, MTHFD1, CPN2, BHLHE40, TRIM38, SOFU1, NBPF15, PAOX, RBMS2, PCID2, RARG,
DDX11, TSC1, FMNL2, AGER, SH3BP1, TNFRSF14, DNAJC17, SRRT, SON, ETV6, GNB1L, RBSN, RPL10L, ZNF564, SSU72, PPFIA3, LARGE2, PARP3, PLK2, ZNF160, PNPLA7, EFNA3, MRPL42P5, SAMD11, AOC3,
NLRC5, DUS3L, C17orf100, HERC2P2, SRF, ITGB1BP2, NEFM, PARP6, KLF3, ESRP1, SLC25A22, CIITA, LGALS9, COL27A1, CHAC1, MYC, RCCD1, C1QTNF2, SLC25A51, TRIM11, YRDC, BBC3, CPEB4, CRYBB2, FAM174C,
EXOC7, ZMYND15, UBQLNL, SENP7, LMF2, DGKD, CNPY2, TIMCC, CLCN6, SYNJ1, PDE4A, ORMDL3, FDFT1, CTAGE9, BCL2L13, TPCN1, CEACAM19, MSMO1, POLR2H, SCN4A, STAT6, ANGEL1, ZMYM2, CHMP4C, MAPK11,
SZT2, PRPF4, VMP1, LOC100129115, PRPF40B, CPT1B, TRMT2A, KSR1, DNAJC24, BTN3A1, FLJ36848, SERTAD3, ATG4B, ERVH-4, CEBPE, HERC6, MOSMO, LOC643802, NLGN2, NDUFA9, ZNF84, TMX2, SNX9, ATP10B, PDLIM5,
PRR14L, ZNF547, LYSMD1, ADCY4, PAX9, NDST2, IRF9, NECAP1, AP3B1, LEMD2, MAN2A2, GOLGA2P2Y, ARHGEF16, MARVELD3, RDH11, CLK2, SLC25A52, NFKB1, RUSC1, GTPBP1, UBA3, SLC44A3, HLA-F, ZNF614, MATCAP1,
ELOVL7, UBTD2, ZNF765, APRG1, ZNF266, LOC494150, NOC4L, HLA-J, TMEM92, CROCCP2, BTN3A3, ALDH1A3, ATAD3B, LRRC14, AP1G2, DDX39B, SPTLC2, VPS8, LOC100505650, BTN2A2, TIGD2, FBXW11, PSMD11, RUSF1, TYROBP

Decreased expression (300):
CHP1, PCSK5, ZNF664, DAD1, SIVA1, ZNF473, TMED10, ARHGAP42, LOC145837, TMEM218, TUSC2, PPP2R3C, KLHL27, BBS9, LHPP, LOC400684, WWOX, SF3B5, CCNDBP1, DPY30, BBS2, TP53TG1, ARCN1, CCDC28A, DDX42,
C11orf65, ZCWPW1, GTF3A, LOC642852, TRIP12, C8orf33, SPEN-AS1, CCT4, GNPAT, SDHAF4, GRAMD1C, TMEM42, C17orf75, PLA2G12A, LIMD1, ARPC1B, HAPSTR1, BDH2, ACYP2, TOB2, FANCF, ACTR3B, GLIPR1L2, CMTM4, ATR,
MGST3, BAG2, FAM27E3, AMZ2, NKAPP1, PDE4DIP, ZSWIM7, POLR2B, ZNF436-AS1, MGMT, OSBPL1A, FKTN, STARD3NL, EMSY, MAPK8, BRF1, TMEM242, AMZ2P1, DYRK2, TGFBR3, MRPS21, ZDHHC3, SLC25A3, PRKAR2A, CENPO,
TRMT112, PYCR3, TSLIG3C, RPS6KA1, TSLIG3A, FUT8, MEAF6, TRMT61B, MAPK14, C9orf43, TMEM134, EIF4A3, SRP14, KIAA0586, SPG21, TCTN3, ERCC1, CCDC32, GLG1, CLN5, RNF14, FUT8-AS1, GLIPR2, SH3RF1, LYRM1,
NAAA, SOD1, AIRIM, BAG5, TLR6, ITGB3BP, VWA5A, PSMD4, AFDN, CDK7, GCC2, IAH1, TMX4, CNN3, EXOC4, EIF3D, ANKRD26, DYNC2H1, ZNF839, GPN1, CASD1, TRDMT1, MICOS10, WARS2, DET1,
LOC728175, RRAGA, PFN4, QTGAL, PFDN5, FTO, STX18, DNAAF10, ZNF19, CEPT1, FOCAD, EXD3, ZNF471, FAM168B, TXLNA, SPCS1, UBAC2-AS1, NEBL, PEX11G, RASA4, CAPN12, CCT7, H3-3A, JAK1, DUSP19,
MYO6, MRPS27, VDAC3, IL27RA, TBCEL, EXOC5, CLTC, ZNF610, RNF135, RHPN1-AS1, DDB1, BORCS7, COMMD7, RSPH9, LANCL2, PTPMT1, SEM1, ARPIN-AP3S2, NR2C1, C8orf48, KLHL7, LYRM4, TIMP4, NEK4, EID3,
MOSPD1, RGS5, MT1F, PKIB, COX17, ICAM4, GJA9, AHSA1, EIF4H, PICALM, STIM1, NIN, PCNX4, UBR5, ASAH2, DTX2, TBCA, POLD2, ZNF229, RNF32-DT, C11orf52, DHRS7B, TMEM203, EI24, LEPROTL1,
PPP2CB, RASAL3, CCNB3, SELENOF, ARIH1, CBX5, POLR3GL, CMC2, PCYOX1L, PTRHD1, PPP3CB, RAB7A, BAIAP2-DT, ANAPC7, FIS1, CHMP2A, ACTR10, PDRG1, NEK1, MRPS31, C11orf71, LOC729887, FARS2, PSMD6, UACA,
TTC5, ADGRA1, LINC00467, ARHGAP18, MED22, TMIE, ATP6V1F, NT5C, ZNF232, CCL15, KLHL12, TNPO1, DNAJB2, MED23, SLC38A6, SPRTN, HHAT, ZNF785, TRIM37, TFDP1, C10orf67, STXBP4, SUMF1, ITGAE, CCDC167,
PDCD6, IFT43, SEC11A, TMEM81, P2RX6P, ENTPD4, CYB5D2, PARN, EBNA1BP2, PUDP, WNT11, C8orf44, DPM3, EML2, UBE2D4, ELMOD2, MAP7D3, WRN, CEP104, BTBD9, PRPS1, VTI1B, PMM1, GEMIN8, SIRT5,
COMMD3, FDXR, CHN1, GDAP2, RPP40, PEX26, SEC61B, ACTR3C, LOC100506922, LDB1, COPB2, CAST, SELENOH, GNAS, IPO5, C2CD3, SIPA1L1, MTX2, CDK2AP2, SNAPC5, PHOSPHO2, TCF25, SERF1B, ZNF264, PARS2

Gene set: SARS-CoV_96Hour_23935999_GSE47962
Study: GSE47962
Link: http://www.ncbi.nlm.nih.gov/geo/query/acc.cgi?acc=GSE47962
